Organism: Homo sapiens
Source: Harmonizome dataset Tahoe Therapeutics Tahoe 100M Perturbation Atlas
Set type: drug perturbation
Association: gene-drug perturbation associations by differential expression of gene following drug perturbation
Measurement: gene expression by RNA-seq

Increased expression (100):
ZNF292 PGK1 CD109 GOLGA4 SNAP25 NAMPT MYH9 DSCAM SOD2 NAV2 HIF1A RBM39 HNRNPA2B1 ERO1A ANKRD28 XPO1 FNDC3B ITGA5 YEATS2 CTNNB1 DPYSL3 MMP2 CALD1 OGT RB1CC1
OGA FBXO32 RBPJ EEF2 TFG TRA2A SRRM2 UBR5 FNIP1 HNRNPA1 PPP2R2A ZNF148 RNF145 MBNL1 GPCPD1 FAM13A HELZ ELL2 TNRC6A RAD21 ITGB1 PHF3 INSIG2 PABPC1 SUPT5H
YTHDC1 NUP58 EYA1 HUWE1 PHF21A NUMA1 AHR DPYD SETD5 CENPF ANKRD11 PRKCSH ELP2 ATP2B1 DYNC2H1 KMT2E RPS6 HSP90AB1 LOC112694756 TBL1XR1 HMGB2 USP9X NCAM1 WAC SMC4
FXR1 LUC7L3 PCBP2 CDK19 PRRC2C AKAP9 ATOSA ESYT2 TP53BP1 NPTN DENND4C CLIP4 RLIM GLS2 EEF1A1 MCTP2 PPME1 PLCB1 PDPK1 PUM2 HNRNPDL MATR3 ANKRD17 AVL9 RPL13A

Decreased expression (100):
- FN1 (fibronectin 1)
- TIMP3 (TIMP metallopeptidase inhibitor 3)
- COL1A2 (collagen type I alpha 2 chain)
- VIM (vimentin)
- COL1A1 (collagen type I alpha 1 chain)
- STC1 (stanniocalcin 1)
- PSD3 (pleckstrin and Sec7 domain containing 3)
- HSPA5 (heat shock protein family A (Hsp70) member 5)
- SERPINE1 (serpin family E member 1)
- AGAP1 (ArfGAP with GTPase domain, ankyrin repeat and PH domain 1)
- HSP90B1 (heat shock protein 90 beta family member 1)
- NDRG1 (N-myc downstream regulated 1)
- GAPDH (glyceraldehyde-3-phosphate dehydrogenase)
- NAV1 (neuron navigator 1)
- FTL (ferritin light chain)
- HLA-B (major histocompatibility complex, class I, B)
- ASPH (aspartate beta-hydroxylase)
- CXCL8 (C-X-C motif chemokine ligand 8)
- COL5A1 (collagen type V alpha 1 chain)
- PALM2AKAP2 (PALM2 and AKAP2 fusion)
- IER3 (immediate early response 3)
- IGFBP3 (insulin like growth factor binding protein 3)
- CD44 (CD44 molecule (IN blood group))
- TFPI2 (tissue factor pathway inhibitor 2)
- EXT1 (exostosin glycosyltransferase 1)
- APCDD1L (APC down-regulated 1 like)
- FRMD4A (FERM domain containing 4A)
- SPARC (secreted protein acidic and cysteine rich)
- LRRFIP1 (LRR binding FLII interacting protein 1)
- IFI6 (interferon alpha inducible protein 6)
- P4HA2 (prolyl 4-hydroxylase subunit alpha 2)
- CDH13 (cadherin 13)
- ZEB1 (zinc finger E-box binding homeobox 1)
- PLOD2 (procollagen-lysine,2-oxoglutarate 5-dioxygenase 2)
- GLIS3 (GLIS family zinc finger 3)
- INHBA (inhibin subunit beta A)
- TGFBI (transforming growth factor beta induced)
- MTSS1 (MTSS I-BAR domain containing 1)
- SLIT2 (slit guidance ligand 2)
- IL1B (interleukin 1 beta)
- ITPR1 (inositol 1,4,5-trisphosphate receptor type 1)
- PITPNC1 (phosphatidylinositol transfer protein cytoplasmic 1)
- HPCAL1 (hippocalcin like 1)
- LOXL2 (lysyl oxidase like 2)
- IQCJ-SCHIP1 (IQCJ-SCHIP1 readthrough)
- ANGPTL4 (angiopoietin like 4)
- UBE2E2 (ubiquitin conjugating enzyme E2 E2)
- ERRFI1 (ERBB receptor feedback inhibitor 1)
- AKAP12 (A-kinase anchoring protein 12)
- PTMA (prothymosin alpha)
- SIPA1L3 (signal induced proliferation associated 1 like 3)
- F3 (coagulation factor III, tissue factor)
- COL5A3 (collagen type V alpha 3 chain)
- RRBP1 (ribosome binding protein 1)
- FAM20C (FAM20C golgi associated secretory pathway kinase)
- EGR1 (early growth response 1)
- COL6A2 (collagen type VI alpha 2 chain)
- HMGA2 (high mobility group AT-hook 2)
- PTPRG (protein tyrosine phosphatase receptor type G)
- TPT1 (tumor protein, translationally-controlled 1)
- EML5 (EMAP like 5)
- LOC102724023 (glutamine amidotransferase class 1 domain containing 3B)
- MAML3 (mastermind like transcriptional coactivator 3)
- RABGEF1 (RAB guanine nucleotide exchange factor 1)
- VCL (vinculin)
- IGFBP5 (insulin like growth factor binding protein 5)
- PLOD1 (procollagen-lysine,2-oxoglutarate 5-dioxygenase 1)
- SERPINH1 (serpin family H member 1)
- TMSB10 (thymosin beta 10)
- MAP1B (microtubule associated protein 1B)
- ARPC2 (actin related protein 2/3 complex subunit 2)
- TPM4 (tropomyosin 4)
- KCNMA1 (potassium calcium-activated channel subfamily M alpha 1)
- HM13 (histocompatibility minor 13)
- TMEM178B (transmembrane protein 178B)
- ENO1 (enolase 1)
- EIF4G3 (eukaryotic translation initiation factor 4 gamma 3)
- TIMP1 (TIMP metallopeptidase inhibitor 1)
- ARL4C (ARF like GTPase 4C)
- TMEM158 (transmembrane protein 158)
- PPIB (peptidylprolyl isomerase B)
- CAVIN1 (caveolae associated protein 1)
- ZSWIM6 (zinc finger SWIM-type containing 6)
- S100A10 (S100 calcium binding protein A10)
- SERPINE2 (serpin family E member 2)
- CLMP (CXADR like cell adhesion molecule)
- SP100 (SP100 nuclear body protein)
- JARID2 (jumonji and AT-rich interaction domain containing 2)
- TGFB1 (transforming growth factor beta 1)
- PCBP3 (poly(rC) binding protein 3)
- COL6A1 (collagen type VI alpha 1 chain)
- CCND1 (cyclin D1)
- ZHX2 (zinc fingers and homeoboxes 2)
- RAI14 (retinoic acid induced 14)
- S100A6 (S100 calcium binding protein A6)
- BMPR2 (bone morphogenetic protein receptor type 2)
- ECE1 (endothelin converting enzyme 1)
- INTS6 (integrator complex subunit 6)
- NT5E (5'-nucleotidase ecto)
- ZFAND3 (zinc finger AN1-type containing 3)

Set: Cabozantinib (S-malate)_RPMI-7951
Cabozantinib (S-malate) perturbation in RPMI-7951 cell line (Tahoe Therapeutics)
